Set: LJP007 HT29 24H-TPCA-1-10
Species: Homo sapiens
Database: Enrichr library LINCS L1000 Chem Pert
Set type: genes differentially expressed after treatment with a drug or compound
Resource: https://clue.io/

Up-regulated or higher (115):
- ABCG1 (ATP binding cassette subfamily G member 1)
- ACBD3 (acyl-CoA binding domain containing 3)
- AGA (aspartylglucosaminidase)
- AGR2 (anterior gradient 2, protein disulphide isomerase family member)
- ALDH2 (aldehyde dehydrogenase 2 family member)
- ALOX5AP (arachidonate 5-lipoxygenase activating protein)
- ANPEP (alanyl aminopeptidase, membrane)
- AOC1 (amine oxidase copper containing 1)
- BASP1 (brain abundant membrane attached signal protein 1)
- BEX3 (brain expressed X-linked 3)
- BST2 (bone marrow stromal cell antigen 2)
- C2CD5 (C2 calcium dependent domain containing 5)
- CASP7 (caspase 7)
- CBS (cystathionine beta-synthase)
- CCPG1 (cell cycle progression 1)
- CD55 (CD55 molecule (Cromer blood group))
- CFB (complement factor B)
- CITED2 (Cbp/p300 interacting transactivator with ED-rich tail 2)
- CLIC4 (CLIC family member 4)
- COLEC12 (collectin subfamily member 12)
- CREB3L1 (cAMP responsive element binding protein 3 like 1)
- CTBS (chitobiase)
- DAB2 (DAB adaptor protein 2)
- DDIT4 (DNA damage inducible transcript 4)
- DDX3Y (DEAD-box helicase 3 Y-linked)
- DNAJB9 (DnaJ heat shock protein family (Hsp40) member B9)
- DNAJC12 (DnaJ heat shock protein family (Hsp40) member C12)
- EIF1AY (eukaryotic translation initiation factor 1A Y-linked)
- EIF2AK3 (eukaryotic translation initiation factor 2 alpha kinase 3)
- EIF4EBP1 (eukaryotic translation initiation factor 4E binding protein 1)
- ERBB3 (erb-b2 receptor tyrosine kinase 3)
- FBN2 (fibrillin 2)
- FCER1G (Fc epsilon receptor Ig)
- FCGBP (Fc gamma binding protein)
- FGG (fibrinogen gamma chain)
- FOLR1 (folate receptor alpha)
- FOXO4 (forkhead box O4)
- FXYD3 (FXYD domain containing ion transport regulator 3)
- GALNT7 (polypeptide N-acetylgalactosaminyltransferase 7)
- GLRX (glutaredoxin)
- GNAI1 (G protein subunit alpha i1)
- GOLGA4 (golgin A4)
- HERPUD1 (homocysteine inducible ER protein with ubiquitin like domain 1)
- HSD17B11 (hydroxysteroid 17-beta dehydrogenase 11)
- HSP90B1 (heat shock protein 90 beta family member 1)
- IGFBP2 (insulin like growth factor binding protein 2)
- IGL (immunoglobulin lambda locus)
- IRS2 (insulin receptor substrate 2)
- KBTBD11 (kelch repeat and BTB domain containing 11)
- KDM5D (lysine demethylase 5D)
- KLF4 (KLF transcription factor 4)
- LGALS3BP (galectin 3 binding protein)
- LGALS8 (galectin 8)
- MAGED1 (MAGE family member D1)
- MAGED2 (MAGE family member D2)
- MARCKS (myristoylated alanine rich protein kinase C substrate)
- MEIS1 (Meis homeobox 1)
- MINDY1 (MINDY lysine 48 deubiquitinase 1)
- MSMB (microseminoprotein beta)
- MTMR11 (myotubularin related protein 11)
- MUC4 (mucin 4, cell surface associated)
- MUC5B (mucin 5B, oligomeric mucus/gel-forming)
- MVP (major vault protein)
- MXI1 (MAX interactor 1, dimerization protein)
- NNMT (nicotinamide N-methyltransferase)
- NUCB2 (nucleobindin 2)
- NUPR1 (nuclear protein 1, transcriptional regulator)
- OLFML3 (olfactomedin like 3)
- ORAI3 (ORAI calcium release-activated calcium modulator 3)
- PAPSS2 (3'-phosphoadenosine 5'-phosphosulfate synthase 2)
- PBLD (phenazine biosynthesis like protein domain containing)
- PCK2 (phosphoenolpyruvate carboxykinase 2, mitochondrial)
- PDGFA (platelet derived growth factor subunit A)
- PDZK1IP1 (PDZK1 interacting protein 1)
- PELI2 (pellino E3 ubiquitin protein ligase family member 2)
- PHGDH (phosphoglycerate dehydrogenase)
- PLAC8 (placenta associated 8)
- PNMA2 (PNMA family member 2)
- PRAME (PRAME nuclear receptor transcriptional regulator)
- PRUNE2 (prune homolog 2 with BCH domain)
- PSAT1 (phosphoserine aminotransferase 1)
- PXDN (peroxidasin)
- PYCR1 (pyrroline-5-carboxylate reductase 1)
- QPCT (glutaminyl-peptide cyclotransferase)
- RABAC1 (Rab acceptor 1)
- RAP1GAP (RAP1 GTPase activating protein)
- RARRES1 (retinoic acid receptor responder 1)
- RBM47 (RNA binding motif protein 47)
- RETREG1 (reticulophagy regulator 1)
- RGS1 (regulator of G protein signaling 1)
- RNASE4 (ribonuclease A family member 4)
- RPS4Y1 (ribosomal protein S4 Y-linked 1)
- SECISBP2L (SECIS binding protein 2 like)
- SELENOP (selenoprotein P)
- SEMA3B (semaphorin 3B)
- SERPINA1 (serpin family A member 1)
- SIDT2 (SID1 transmembrane family member 2)
- SLC26A2 (solute carrier family 26 member 2)
- SLC44A4 (solute carrier family 44 member 4)
- SLC4A4 (solute carrier family 4 member 4)
- SMPDL3A (sphingomyelin phosphodiesterase acid like 3A)
- SPTSSA (serine palmitoyltransferase small subunit A)
- SRC (SRC proto-oncogene, non-receptor tyrosine kinase)
- SRSF11 (serine and arginine rich splicing factor 11)
- SULT1A1 (sulfotransferase family 1A member 1)
- TCEAL9 (transcription elongation factor A like 9)
- TFAP2A (transcription factor AP-2 alpha)
- TMEM45A (transmembrane protein 45A)
- TNS1 (tensin 1)
- TST (thiosulfate sulfurtransferase)
- TUBA1A (tubulin alpha 1a)
- WDTC1 (WD and tetratricopeptide repeats 1)
- WFDC2 (WAP four-disulfide core domain 2)
- WIPI1 (WD repeat domain, phosphoinositide interacting 1)
- ZMYND8 (zinc finger MYND-type containing 8)

Down-regulated or lower (60):
SPRR3, CCN1, AREG, MMP3, DDX10, NIT1, TUBB4B, CDCA3, CCNA2, CXCL8, SET, NPTX1, SLCO4A1, BYSL, PLAU, STAT1, HBB, SLC35F2, PHLDA1, UPP1, SLC39A8, EFEMP1, SPRR1A, HSPH1, CEP55,
RCC1, FABP4, FABP5, DSC2, EMP1, SCGB2A2, PAICS, EREG, EIF1AX, CD9, ELK3, DSG2, BUB1, MMP12, SERPINB5, ALDOA, FOSL1, CCND2, FKBP5, XIST, SPRR1B, GOLT1B, NOP16, CDC6, SYNCRIP,
GINS2, ATAD2, CAV1, CXCL9, ID1, PPIF, HSP90AB1, HK1, FHL1, LIPG
